Organism: Homo sapiens
Source: Enrichr library LINCS L1000 Chem Pert Consensus Sigs
Set type: genes differentially expressed after treatment with a drug or compound
Resource: https://maayanlab.cloud/sigcom-lincs/#/Download

Up-regulated or higher (244):
PNRC1, TIMP3, BNIP3L, CALCOCO1, TRIOBP, SPATA20, TRIB1, OPN3, RAB5B, CP, CYTH1, SFRP1, CDKN2C, PTPRE, TGIF1, TMX4, CDK19, RIN2, BRD8, RALGDS, ASPM, RNF130, SLC25A6, GABRP, BICRAL,
POLD4, COCH, DAPK1, SOX11, PRSS23, FANCL, WDR45, CCN2, RAB13, HDAC5, AMIGO2, TMEM50A, SORL1, ANXA4, IMPDH2, SH3BGRL, TNFRSF1A, FRAT1, SMAD3, PTCH1, AMOTL2, DEPP1, DHX40, YPEL5, PCMTD2,
MARF1, WDTC1, ING4, PKD2, PLEKHA5, C1RL, CCNG2, ABCA1, SUN2, CDIPT, TNFSF10, SMARCC2, LETMD1, GOLGA8A, EEF2, MET, CEACAM6, AHR, EMP1, F2R, SELENOP, ZNF217, NEDD9, KRT23, NUMA1,
ORAI3, GPR137B, SYNE2, WEE1, CREBL2, EIF3L, TPP1, TNFRSF21, QPCT, MTUS1, PDGFD, KLHDC2, C2CD5, EFNA1, NRIP1, KIF13B, APPBP2, NT5E, EFEMP1, DUSP6, LBH, KCNS3, SPSB3, ZBED1, TBC1D2B,
IGBP1, HNMT, SOS2, IGF1R, YPEL1, ERBB3, CD9, CDKN1B, NPIPA1, WDFY3, ZHX2, DPYSL2, CLEC2B, TCTA, PLSCR4, TIPARP, NASP, TACSTD2, TFPI2, HSD17B11, GRN, APLP2, SOX4, DUSP4, LRP10,
HOPX, ARHGAP29, SMAD7, FAXDC2, TCN1, ACADVL, ID4, SPRY2, MCM5, DHFR, RAB40B, KBTBD2, KCTD3, TUBA1A, IRS2, ARMCX1, OBSL1, ITGB5, MNT, RPS4Y1, SPOCK1, STMN1, SPRY1, ABCC3, DDX17,
TRAPPC6A, MMP7, STON1, PLPP2, TGM2, RTN2, PNMA2, ALDH1A3, JUP, FAM8A1, CCDC28A, MCM3, SMPDL3A, WWTR1, UBR7, MTMR11, DPYD, ERBB2, ADGRF5, CTDSP1, AKAP12, HECA, APOD, TFPI, MYC,
JMJD1C, CITED2, MARCKSL1, CEP68, PROM1, POSTN, PILRB, MPDZ, TST, CTSF, BAZ2B, HAUS4, MACF1, ATP9A, YBX3, TARBP1, NOP53, MN1, HBP1, SYF2, AKAP9, HMG20B, HNRNPA1, NKG7, LEPROT,
ARID4B, GUSB, IFITM1, GOLGA8H, ZNF83, PAN2, NBR1, EIF4B, IRS1, INAVA, MYO5C, ABCA8, TM4SF1, TMSB15A, PSIP1, CD55, TRIB2, AZGP1, GALC, RPS6KA5, ST3GAL5, ULK2, WDR19, TLE4, SLC35E2B,
CASD1, PLAT, GNG11, BTG1, PBXIP1, IFITM2, FOXO4, LXN, RBPMS, CSGALNACT1, FCGRT, BCAM, NID1, EPS8, RNF44, LAMA4, MGP, COL4A1, RERE

Down-regulated or lower (238):
ABCG2, ACAT2, ACOT7, ACP5, ADK, ADM, AIMP2, AK4, AKR1B10, ALDOA, ALDOC, ANXA6, AP1S1, APOB, ARF4, ARL1, ARPC5L, ASNS, ASS1, ATF3, ATF5, ATG3, ATP5MC3, ATP6V0B, BAG2,
BCAT1, BCL2A1, BLVRB, BNIP3, BTG3, CA2, CALML4, CBS, CCDC86, CDH1, CDKN1A, CEBPG, CHAC1, CHCHD3, CHORDC1, CKS2, CLGN, COMMD10, COMMD8, COPS4, CORO1C, CSTA, CTH, CTSZ, CXCL8,
CYB5R1, CYC1, CYCS, CYP51A1, DDIT3, DDIT4, DEF8, DENND1A, DHCR24, DHCR7, DHRS2, EAF2, EBP, EIF2B3, EIF2S2, EIF4EBP1, EIF5A, ELOC, FABP1, FADS1, FAH, FAM107A, FAM162A, FKBP14, FOLR1,
FTH1, G0S2, GAL, GCLM, GFPT1, GLRX2, GOLT1B, GOT1, GPC1, GUK1, HCCS, HERPUD1, HIGD1A, HILPDA, HK2, HMGCS1, HMOX1, HSPA14, HSPA4L, HSPA5, HSPA9, HSPB1, HSPD1, HSPE1, HSPH1,
HUS1, IDH3A, IDI1, IFI30, IFRD1, IL13RA2, IL1RN, INSIG1, JMJD6, JPT1, KRT5, LCP1, LMO4, LRRC59, MAGEA3, MAGEA6, MALT1, MCUR1, ME1, MLLT11, MMP12, MOCOS, MOCS2, MRPL18, MRPL35,
MRPL42, MRTO4, MSMO1, MTERF3, MTHFD2, NANS, NAT1, NDC1, NDUFA6, NDUFAF4, NGRN, NME1, NQO1, NRCAM, NUP58, ODC1, P4HA1, P4HA2, PAK1IP1, PCDH9, PCK2, PDSS1, PEA15, PELO, PEX3,
PFDN2, PFN2, PGAM1, PHGDH, PHLDA2, PIR, PNO1, PNP, POLR3G, POMP, POPDC3, PPID, PPIF, PREPL, PRPF4, PSAT1, PSMA4, PSMA7, PSMC4, PSMD11, PSMD12, PSMD14, PSMG1, PSPH, PTGDS,
PTP4A1, PYCR1, QPRT, RAB5IF, RAD23B, RAP1GDS1, RBP1, RDH11, RIOX2, ROBO1, RPL26L1, RTCA, S100A2, SAR1B, SCD, SCRG1, SDF2L1, SEC13, SEC61A1, SEC61B, SELENOT, SERP1, SH3BGR, SLC25A32, SLC25A46,
SLC26A3, SLC2A1, SLC2A5, SLC31A1, SLC35B1, SLC3A2, SLC7A1, SLC7A11, SLC7A5, SNRPA1, SORD, SPATS2L, SQLE, SRM, SRPRB, SSR1, STC2, STIP1, STXBP6, SUCLA2, TFRC, TIGAR, TIMM17A, TMEM38B, TMX2,
TNNC1, TOMM34, TRIB3, TSLIG3A, TUBB2A, TUBG1, UBE2V2, UCHL3, VBP1, WDR12, XPOT, YIF1A, YME1L1

Set: Taselisib
